Organism: Homo sapiens
Source: Enrichr library LINCS L1000 Chem Pert
Set type: genes differentially expressed after treatment with a drug or compound
Resource: https://clue.io/

Up-regulated or higher (32):
- AAGAB (alpha and gamma adaptin binding protein)
- ADH5 (alcohol dehydrogenase 5 (class III), chi polypeptide)
- AKT1 (AKT serine/threonine kinase 1)
- ATF1 (activating transcription factor 1)
- CCHCR1 (coiled-coil alpha-helical rod protein 1)
- CDC40 (cell division cycle 40)
- CDKN2D (cyclin dependent kinase inhibitor 2D)
- CEP72 (centrosomal protein 72)
- CLCNKB (chloride voltage-gated channel Kb)
- CLEC4M (C-type lectin domain family 4 member M)
- ERG (ETS transcription factor ERG)
- HDGFL3 (HDGF like 3)
- HGD (homogentisate 1,2-dioxygenase)
- HNRNPH3 (heterogeneous nuclear ribonucleoprotein H3)
- HNRNPL (heterogeneous nuclear ribonucleoprotein L)
- ITFG1 (integrin alpha FG-GAP repeat containing 1)
- NR2F6 (nuclear receptor subfamily 2 group F member 6)
- PMPCA (peptidase, mitochondrial processing subunit alpha)
- PTK2B (protein tyrosine kinase 2 beta)
- PTPN21 (protein tyrosine phosphatase non-receptor type 21)
- VPS26C (VPS26 endosomal protein sorting factor C)
- WASHC3 (WASH complex subunit 3)
- ZNF783 (zinc finger protein 783)
- ZNF79 (zinc finger protein 79)
- ZNHIT2 (zinc finger HIT-type containing 2)
- ZNHIT3 (zinc finger HIT-type containing 3)
- ZNHIT6 (zinc finger HIT-type containing 6)
- ZRSR2 (zinc finger CCCH-type, RNA binding motif and serine/arginine rich 2)
- ZSCAN12 (zinc finger and SCAN domain containing 12)
- ZSCAN16 (zinc finger and SCAN domain containing 16)
- ZYX (zyxin)
- ZZEF1 (zinc finger ZZ-type and EF-hand domain containing 1)

Down-regulated or lower (7):
- ALDH9A1 (aldehyde dehydrogenase 9 family member A1)
- ALDOA (aldolase, fructose-bisphosphate A)
- CLEC1B (C-type lectin domain family 1 member B)
- FBXO11 (F-box protein 11)
- NCK2 (NCK adaptor protein 2)
- SASH3 (SAM and SH3 domain containing 3)
- YRDC (yrdC N6-threonylcarbamoyltransferase domain containing)

Gene list: CPC009 PC3 24H-BRD-K88784410-10.0
